Set: iopamidol-2732
Species: Homo sapiens
Database: Harmonizome dataset CMAP Signatures of Differentially Expressed Genes for Small Molecules
Set type: small molecule perturbation
Association: gene-small molecule associations by differential expression of gene following small molecule perturbation
Measurement: gene expression by microarray

Increased expression (99):
- PRKCH (protein kinase C eta)
- IL1RAPL2 (interleukin 1 receptor accessory protein like 2)
- CYRIB (CYFIP related Rac1 interactor B)
- DBNDD1 (dysbindin domain containing 1)
- OLFML2A (olfactomedin like 2A)
- F7 (coagulation factor VII)
- NRF1 (nuclear respiratory factor 1)
- PMS2P3 (PMS1 homolog 2, mismatch repair system component pseudogene 3)
- TRBC1 (T cell receptor beta constant 1)
- CREB3L1 (cAMP responsive element binding protein 3 like 1)
- KIF3A (kinesin family member 3A)
- EGFR (epidermal growth factor receptor)
- VWA1 (von Willebrand factor A domain containing 1)
- ALDOB (aldolase, fructose-bisphosphate B)
- PSEN2 (presenilin 2)
- MRPS12 (mitochondrial ribosomal protein S12)
- COL14A1 (collagen type XIV alpha 1 chain)
- SPTLC2 (serine palmitoyltransferase long chain base subunit 2)
- HOXA4 (homeobox A4)
- CEP41 (centrosomal protein 41)
- SERPINA5 (serpin family A member 5)
- ATP8A2 (ATPase phospholipid transporting 8A2)
- PLD2 (phospholipase D2)
- CLDN17 (claudin 17)
- PAX4 (paired box 4)
- STAT4 (signal transducer and activator of transcription 4)
- SLC6A13 (solute carrier family 6 member 13)
- RENBP (renin binding protein)
- PSD3 (pleckstrin and Sec7 domain containing 3)
- CPB2 (carboxypeptidase B2)
- NMT2 (N-myristoyltransferase 2)
- PPFIA3 (PPFI scaffold protein A3)
- ARHGAP35 (Rho GTPase activating protein 35)
- GAD2 (glutamate decarboxylase 2)
- PTPRN2 (protein tyrosine phosphatase receptor type N2)
- SNAI1 (snail family transcriptional repressor 1)
- HTR2B (5-hydroxytryptamine receptor 2B)
- PRUNE1 (prune exopolyphosphatase 1)
- KHK (ketohexokinase)
- TTLL4 (tubulin tyrosine ligase like 4)
- ADGRB1 (adhesion G protein-coupled receptor B1)
- SPDEF (SAM pointed domain containing ETS transcription factor)
- NPHS1 (NPHS1 adhesion molecule, nephrin)
- TEX15 (testis expressed 15, meiosis and synapsis associated)
- ELK4 (ETS transcription factor ELK4)
- GRM2 (glutamate metabotropic receptor 2)
- SMARCA4 (SWI/SNF related BAF chromatin remodeling complex subunit ATPase 4)
- TRIM62 (tripartite motif containing 62)
- LMAN2 (lectin, mannose binding 2)
- CAPN9 (calpain 9)
- ACADS (acyl-CoA dehydrogenase short chain)
- MC5R (melanocortin 5 receptor)
- NDST1 (N-deacetylase and N-sulfotransferase 1)
- FEZ1 (fasciculation and elongation protein zeta 1)
- TSC2 (TSC complex subunit 2)
- SEMA3C (semaphorin 3C)
- CTSF (cathepsin F)
- CD34 (CD34 molecule)
- CLDN8 (claudin 8)
- SIGLEC7 (sialic acid binding Ig like lectin 7)
- PRKCQ (protein kinase C theta)
- CLTA (clathrin light chain A)
- SMARCA1 (SNF2 related chromatin remodeling ATPase 1)
- GNA11 (G protein subunit alpha 11)
- PLXNC1 (plexin C1)
- KRT75 (keratin 75)
- SMAD6 (SMAD family member 6)
- ZFP37 (ZFP37 zinc finger protein)
- IFI6 (interferon alpha inducible protein 6)
- STXBP5L (syntaxin binding protein 5L)
- SYNE2 (spectrin repeat containing nuclear envelope protein 2)
- PPFIBP2 (PPFIB scaffold protein 2)
- LMNA (lamin A/C)
- PRKAA2 (protein kinase AMP-activated catalytic subunit alpha 2)
- ADAMTS7 (ADAM metallopeptidase with thrombospondin type 1 motif 7)
- TCP10L3 (t-complex 10 like 3 (pseudogene))
- EFEMP2 (EGF-like fibulin extracellular matrix protein 2)
- POU3F4 (POU class 3 homeobox 4)
- LMF1 (lipase maturation factor 1)
- LRRC8E (leucine rich repeat containing 8 VRAC subunit E)
- SLC7A8 (solute carrier family 7 member 8)
- ALDH4A1 (aldehyde dehydrogenase 4 family member A1)
- PGAM2 (phosphoglycerate mutase 2)
- FHL2 (four and a half LIM domains 2)
- DRD2 (dopamine receptor D2)
- PBXIP1 (PBX homeobox interacting protein 1)
- DNASE2 (deoxyribonuclease 2, lysosomal)
- MYH14 (myosin heavy chain 14)
- CTNS (cystinosin, lysosomal cystine transporter)
- DOLK (dolichol kinase)
- PAPPA2 (pappalysin 2)
- LAMP1 (lysosome associated membrane protein 1)
- MMP14 (matrix metallopeptidase 14)
- DNAH17 (dynein axonemal heavy chain 17)
- MPZL1 (myelin protein zero like 1)
- IZUMO4 (IZUMO family member 4)
- USP29 (ubiquitin specific peptidase 29)
- TUSC3 (tumor suppressor candidate 3)
- ADCK2 (aarF domain containing kinase 2)

Decreased expression (99):
ABCC2, ACOX2, ALG12, ARG1, ARMCX4, ASPN, ATP8B2, BBS7, BMERB1, BTF3P12, C1RL, C5AR1, CAMKMT, CCDC69, CDK3, CHST7, CLCN6, CLIP2, COLQ, CTSO, CTSV, DDN, DPYS, DSPP, DTX2,
EEIG1, EIF5A2, ELOA2, EML4, ENTPD5, EYA3, FAM120C, FAM131A, FGGY, FGL1, FKBP5, FLT4, GPC3, GPR75, GPRIN2, GSTT1, H2BC10, H3C2, HCAR3, HOXC8, IFT140, INO80D, KIF20A, KLF1, KPNA5,
LHPP, LRCH1, MAB21L1, MAP3K1, MBL1P, MEP1B, MTHFSD, NAG18, NME8, OR2F1, OXCT2, PCDH12, PEX13, PGGHG, PHC1, PIPOX, PKD2L2, PLEKHF1, PLTP, PMFBP1, POU5F1B, PPP1R3C, PRF1, PYGB, RAC3,
RCAN3, REC8, RNF126P1, SCN10A, SIK1, SLC12A5, SLC6A20, SPAG1, SPTLC3, SRPX, STAG3L4, STARD13, SULT1B1, SURF2, TBX19, TEAD3, TNFRSF12A, TP53I3, TUBB2A, UPK3A, ZCWPW1, ZNF254, ZNF345, ZNF701
